Megestrol_SNU-1
Homo sapiens, Harmonizome dataset Tahoe Therapeutics Tahoe 100M Perturbation Atlas

Megestrol perturbation in SNU-1 cell line (Tahoe Therapeutics)

Set type: drug perturbation
Association: gene-drug perturbation associations by differential expression of gene following drug perturbation
Measurement: gene expression by RNA-seq

Increased expression (100):
- TXNRD1 (thioredoxin reductase 1)
- NFAT5 (nuclear factor of activated T cells 5)
- ADAM10 (ADAM metallopeptidase domain 10)
- SOX6 (SRY-box transcription factor 6)
- PDE4B (phosphodiesterase 4B)
- MINDY2 (MINDY lysine 48 deubiquitinase 2)
- HDAC9 (histone deacetylase 9)
- EZR (ezrin)
- VCL (vinculin)
- PDE4D (phosphodiesterase 4D)
- CITED2 (Cbp/p300 interacting transactivator with ED-rich tail 2)
- PKM (pyruvate kinase M1/2)
- TJP1 (tight junction protein 1)
- NBEA (neurobeachin)
- PRELID2 (PRELI domain containing 2)
- EGFR (epidermal growth factor receptor)
- BMP2K (BMP2 inducible kinase)
- GOLGA4 (golgin A4)
- EEF2 (eukaryotic translation elongation factor 2)
- LDHA (lactate dehydrogenase A)
- RBMS3 (RNA binding motif single stranded interacting protein 3)
- LPP (LIM domain containing preferred translocation partner in lipoma)
- PGK1 (phosphoglycerate kinase 1)
- PDGFC (platelet derived growth factor C)
- ERO1A (endoplasmic reticulum oxidoreductase 1 alpha)
- FLNB (filamin B)
- IMMP2L (inner mitochondrial membrane peptidase subunit 2)
- DPYD (dihydropyrimidine dehydrogenase)
- SCD (stearoyl-CoA desaturase)
- TMSB4X (thymosin beta 4 X-linked)
- HSPD1 (heat shock protein family D (Hsp60) member 1)
- LOXL3 (lysyl oxidase like 3)
- SPATS2L (spermatogenesis associated serine rich 2 like)
- ZEB1 (zinc finger E-box binding homeobox 1)
- ENO1 (enolase 1)
- INPP4B (inositol polyphosphate-4-phosphatase type II B)
- POTEF (POTE ankyrin domain family member F)
- HSPA9 (heat shock protein family A (Hsp70) member 9)
- HSP90AB1 (heat shock protein 90 alpha family class B member 1)
- PPP3CA (protein phosphatase 3 catalytic subunit alpha)
- ECT2 (epithelial cell transforming 2)
- SLC38A2 (solute carrier family 38 member 2)
- PABPC1 (poly(A) binding protein cytoplasmic 1)
- ITGB1 (integrin subunit beta 1)
- MYCBP2 (MYC binding protein 2)
- BNIP3 (BCL2 interacting protein 3)
- TRERF1 (transcriptional regulating factor 1)
- NPAS2 (neuronal PAS domain protein 2)
- PYGB (glycogen phosphorylase B)
- ZNF608 (zinc finger protein 608)
- SSBP2 (single stranded DNA binding protein 2)
- MKI67 (marker of proliferation Ki-67)
- GCLM (glutamate-cysteine ligase modifier subunit)
- KIF5B (kinesin family member 5B)
- TMEM65 (transmembrane protein 65)
- AHNAK (AHNAK nucleoprotein)
- ANXA1 (annexin A1)
- TXNIP (thioredoxin interacting protein)
- TNFRSF11B (TNF receptor superfamily member 11b)
- IBTK (inhibitor of Bruton tyrosine kinase)
- SRRM2 (serine/arginine repetitive matrix 2)
- TGFBR3 (transforming growth factor beta receptor 3)
- PPP2R2A (protein phosphatase 2 regulatory subunit Balpha)
- CENPF (centromere protein F)
- ZBTB20 (zinc finger and BTB domain containing 20)
- NUP58 (nucleoporin 58)
- ZNF292 (zinc finger protein 292)
- EML4 (EMAP like 4)
- NCKAP1 (NCK associated protein 1)
- MAP3K14 (mitogen-activated protein kinase kinase kinase 14)
- NQO1 (NAD(P)H quinone dehydrogenase 1)
- LOC112694756 (uncharaterized LOC112694756)
- BRWD1 (bromodomain and WD repeat domain containing 1)
- TBC1D5 (TBC1 domain family member 5)
- SEPTIN11 (septin 11)
- UBR5 (ubiquitin protein ligase E3 component n-recognin 5)
- SPTBN1 (spectrin beta, non-erythrocytic 1)
- ALDH3A2 (aldehyde dehydrogenase 3 family member A2)
- RBPJ (recombination signal binding protein for immunoglobulin kappa J region)
- RNF145 (ring finger protein 145)
- EVI5 (ecotropic viral integration site 5)
- CSDE1 (cold shock domain containing E1)
- MYO5C (myosin VC)
- GCNT1 (glucosaminyl (N-acetyl) transferase 1)
- TOP2A (DNA topoisomerase II alpha)
- EIF2AK2 (eukaryotic translation initiation factor 2 alpha kinase 2)
- PTPN14 (protein tyrosine phosphatase non-receptor type 14)
- P4HA1 (prolyl 4-hydroxylase subunit alpha 1)
- METTL15 (methyltransferase 15, mitochondrial 12S rRNA N4-cytidine)
- JMJD1C (jumonji domain containing 1C)
- EEF1A1 (eukaryotic translation elongation factor 1 alpha 1)
- ITGA6 (integrin subunit alpha 6)
- FAM13A (family with sequence similarity 13 member A)
- PLK2 (polo like kinase 2)
- MACF1 (microtubule actin crosslinking factor 1)
- PICALM (phosphatidylinositol binding clathrin assembly protein)
- ADAM9 (ADAM metallopeptidase domain 9)
- PDIA3 (protein disulfide isomerase family A member 3)
- PIWIL1 (piwi like RNA-mediated gene silencing 1)
- PRKDC (protein kinase, DNA-activated, catalytic subunit)

Decreased expression (100):
PTMA TPT1 RPL35A RPL31 RPS6 RPLP1 RPL34 RPS23 RPL9 RPS8 RPS13 RPL37A RPS3 RPLP2 RPS27A RPS25 RPL23 RPL26 RPL19 RPS19 RPS24 RPS29 GAPDH RPS21 RPL36
NAP1L1 RPS12 RPL13A S100A9 RPL30 RPL38 RPL8 RPS16 RPL11 RPL37 MYL12B UQCRB INTS6 RPS27 RPL27A VIM PITPNC1 RPL32 RPL12 RPLP0 CPED1 PSMA7 RPS11 RPS14 FTL
RPS15 RPL36A EIF1 HNRNPH1 HSP90AA1 RPS5 RPL28 RPL7A RPS17 RPL15 TMSB10 WSB1 S100A10 AEBP2 YWHAB EEF1D FN1 TBCA HSPB1 BCOR RPS28 GPRC5A TUBB4B RPS4X PSD3
RPL35 RPL5 HLA-B RPL27 RPS15A RACK1 TBC1D8 RPS10 ZSWIM6 COX4I1 NOP56 FNDC3B RPL10A PCNX4 IFITM3 AKAP12 HMGA2 RPS20 HMGB1 ABTB2 HERC4 COX5A MCTP1 ATG12 BMP10
